Gene set: transfection with siRNA targeting metastasis suppressor ARGHDIB GSE53668 mcf7:259
Species: Homo sapiens
Database: Enrichr library MCF7 Perturbations from GEO
Study: GSE53668
Set type: genes differentially expressed in MCF7 cells after a perturbation
Resource: http://www.ncbi.nlm.nih.gov/geo/

Up-regulated or higher (427):
ACOT13, ACTB, ADIPOR2, ADRM1, AHSA1, AIFM1, AKR1C2, ALDH9A1, ALDOA, ALYREF, AMOTL2, ANXA2, AP1M2, AP1S1, AP2M1, AP2S1, AP3S1, APEX1, APPBP2, ARF5, ARL6IP1, ARL8B, ARMCX6, ARPC1A, ARPC1B,
ARPC4, ATG101, ATIC, ATOX1, ATP5F1B, ATP5MC1, ATP5MC3, ATP5MF, ATP5MG, ATP6AP1, ATP6V0C, ATP6V0D1, ATP6V1A, ATP6V1E1, ATP6V1F, ATRAID, ATXN7L3B, BAG3, BANF1, BASP1, BCAP31, BCAS3, BEX3, BLVRB, BRK1,
BTG1, BZW1, C12orf57, CAPNS1, CCND1, CCNG1, CCT2, CCT3, CCT4, CCT7, CD81, CDC123, CDC25B, CDC26, CDKN1B, CEBPB, CERS2, CHCHD2, CHMP2A, CIAO2A, CKS1B, CLDN3, CLDN7, CLIC1, CLIC3,
COPS3, COPZ1, COX5B, COX6B1, COX7A2L, COX8A, COXFA4, CRABP2, CSNK2B, CSTB, CUTA, CXXC5, CYB561, CYC1, DAD1, DAP3, DCTPP1, DDB1, DDIT4, DDOST, DECR1, DHX40, DKK1, DNAJA1, DNAJB11,
DSP, DYNLT3, EBPL, ECHS1, EEF1A2, EEF1G, EEF2, EEIG2, EIF1, EIF3CL, EIF3G, EIF3H, EIF3I, EIF4A3, EIF5A, EMC4, ENO1, EOLA2, ERH, ERP29, F8A1, FAM50A, FAU, FBL, FBP1,
FIBP, FIS1, FTL, GABARAP, GABARAPL2, GADD45A, GARS1, GDI2, GHITM, GLO1, GNB1, GNB2, GNG10, GPI, GRB2, GRN, GYG1, H2AC19, H2BC12, H2BC12L, H2BC21, H2BC5, HADHB, HARS1, HAX1,
HENMT1, HK1, HLA-A, HLA-C, HMGB3, HMGN4, HPRT1, HSD17B10, HSP90AB1, HSPA1B, HSPB1, HSPH1, ID3, IER2, IFITM2, IFITM3, ILF2, INSIG1, ISG15, JPT1, KLHDC2, KRT8, KYNU, LAMTOR1, LAMTOR5,
LAPTM4B, LCMT1, LDHA, LMNB1, LRRC47, LTA4H, MAGED1, MAP1LC3B, MAPK6, MAPRE1, MCM3, MEA1, METRNL, MFSD1, MGP, MICU2, MIF, MLH1, MLPH, MMADHC, MORF4, MORF4L1, MREG, MRPL10, MRPL49,
MRPL53, MRPS21, MRPS24, MRPS33, MRPS35, MSRB1, MTCH1, MTPN, MZT2A, NAA38, NAGK, NARS1, NAXE, NBPF11, NBPF15, NDUFA13, NDUFA3, NDUFA8, NDUFB11, NDUFS3, NEDD8, NELFCD, NFE2L1, NHP2, NME1-NME2,
NOL11, NOP10, NRAS, NRBP1, ODC1, ORMDL2, OST4, OXA1L, P4HB, PAIP2, PAPSS1, PCBP1, PCMT1, PCP4, PEDS1, PEX11B, PFDN5, PFN1, PFN2, PGAM1, PGRMC1, PHB1, PHB2, PIAS3, PIM3,
PKIB, PLK2, PLOD3, PNPLA8, POLE3, POLR2G, POLR2H, POLR2I, POLR2J, PPP1CA, PPP4C, PRDX1, PRDX5, PRDX6, PRELID1, PRMT1, PRPF6, PRPF8, PSAP, PSMA1, PSMA6, PSMB3, PSMB4, PSMB5, PSMB6,
PSMB7, PSMC1, PSMC3, PSMC5, PSMD1, PSMD12, PSMD14, PSMD2, PSMD4, PSMD8, PSME1, PTTG1IP, PUF60, QARS, RAB25, RAB5IF, RABAC1, RAC1, RAE1, RBBP7, RBX1, RCC2, RDX, REEP5, RHOA,
RHOC, RMI2, RNASEK, RNF114, RNPEP, RNPS1, RPA3, RPL13A, RPL22, RPL3, RPN2, RPS14P3, RPS15, RPS5, RRAGA, SCRN1, SDHC, SEC13, SELENOS, SELENOW, SEMA4C, SEPHS2, SERINC3, SERPINH1, SETP4,
SF3B1, SF3B3, SF3B5, SF3B6, SH3BGRL3, SLC25A39, SLC25A6, SLC35B1, SLC38A2, SLC7A2, SMARCD2, SMG8, SMIM26, SNHG16, SNHG32, SNRNP25, SNRPB, SNRPC, SNRPD2, SNRPF, SNU13, SNX17, SNX3, SOD1, SPAG7,
SPCS1, SPINT2, SPPL2A, SPTSSA, SRI, SRP14, SRP54, SRSF11, SRSF9, SSR2, SSR4, ST13, STARD3NL, STARD7, STIP1, STOML2, SUPT4H1, SYNGR2, SYPL1, SYTL2, TACSTD2, TAGLN2, TALDO1, TATDN1, TAX1BP3,
TBC1D9, TBCB, TCEAL3, TERF2IP, THOC3, TIMP1, TM9SF2, TMBIM6, TMED2, TMEM14A, TMEM183BP, TMEM205, TMEM258, TMEM9, TNFRSF12A, TOMM6, TOMM7, TPD52L2, TPI1, TRIAP1, TRMT112, TSEN34, TSG101, TST, TSTD1,
TUBB, TUBB4B, UBB, UBE2A, UBE2C, UBE2T, UQCR10, UQCRFS1, UQCRH, UQCRQ, USP11, USP32P2, UTP3, VDAC2, VKORC1, VMA22, VPS25, WDR45B, WDR82, WDR83OS, XRCC6, YBX1, YIF1A, YME1L1, YTHDF1,
ZFAS1, ZNG1A

Down-regulated or lower (173):
ABAT, ACTG1, AGR2, AGR3, ANP32B, AREG, ARPC3, ATP1B1, ATP5F1E, ATP5PB, BCAS2, BMI1, CA2, CBX3, CD63, CEP15, COX6C, COX7A2, CSDE1, CTSH, DCAF6, DDX5, DEK, DUT, EEF1A1,
EEF1A1P9, EEF1D, EIF4H, ELOVL7, EPCAM, ETFA, FKBP3, FTH1P5, FXYD3, GATA3, GGCT, GLRX2, GNPNAT1, GSTM3, GTF3C6, H1-0, H2AZ1, H3-3B, H3P6, H4C3, HAT1, HMGB1, HMGB2, HMGN1, HNRNPA0,
HNRNPA1P10, HNRNPA3, HNRNPH1, HNRNPK, HSP90AA1, HSPA5, HSPD1, HSPE1, ISOC1, KLF10, LDOC1, LGALS3, LSM5, MAL2, MALAT1, MBOAT1, MIR1244-3, MIR21, MRFAP1, MSMO1, MT-ATP6, MT-CO1, MT-CO2, MT-ND2, MT-ND3,
MT-ND4, MYL12A, MYL12B, MYL6, NACA, NCKAP1, NDUFB9, NDUFS5, NET1, NGRN, NOP58, NPM1, NPTN, NUCKS1, PABPC3, PCLAF, PCNA, PDCD10, PERP, PFDN4, PIGY, PRR11, PRXL2A, PSMA4, PSMC6,
PTMA, PTMAP5, RAB1A, RHOBTB3, RPL10A, RPL13AP6, RPL22L1, RPL23A, RPL24, RPL26, RPL27, RPL28, RPL30, RPL32, RPL34, RPL35, RPL36A, RPL37, RPL37A, RPL39, RPL41, RPL5, RPL6, RPL7, RPL7A,
RPLP1, RPS11, RPS15A, RPS17, RPS18, RPS2, RPS20, RPS23, RPS24, RPS25, RPS27, RPS27A, RPS27L, RPS29, RPS3A, RPS4X, RPS7, RPS8, RPSA, RRM2, S100A10, S100P, SDCBP, SLC25A5, SLC27A6,
SLC39A6, SLIRP, SMIM14, SMIM15, SNRPG, SRP9, SUMO2, TBCA, TFF1, THAP12, THOC7, TIMCC, TMA7, TMBIM4, TMSB4X, TOB1, TPD52L1, TPM4, TPT1, TSPAN13, TUBA1B, UQCRB, WAC-AS1
